Organism: Homo sapiens
Source: Harmonizome dataset CMAP Signatures of Differentially Expressed Genes for Small Molecules
Set type: small molecule perturbation
Association: gene-small molecule associations by differential expression of gene following small molecule perturbation
Measurement: gene expression by microarray

Increased expression (99):
- ACTC1 (actin alpha cardiac muscle 1)
- ALDH3B1 (aldehyde dehydrogenase 3 family member B1)
- ALK (ALK receptor tyrosine kinase)
- ALOX5 (arachidonate 5-lipoxygenase)
- AMDHD2 (amidohydrolase domain containing 2)
- ARID3B (AT-rich interaction domain 3B)
- ARK2N (arkadia (RNF111) N-terminal like PKA signaling regulator 2N)
- ATF7 (activating transcription factor 7)
- AURKA (aurora kinase A)
- BICD1 (BICD cargo adaptor 1)
- BLVRA (biliverdin reductase A)
- BTRC (beta-transducin repeat containing E3 ubiquitin protein ligase)
- C1QL1 (complement C1q like 1)
- CAV1 (caveolin 1)
- CCDC170 (coiled-coil domain containing 170)
- CCR4 (C-C motif chemokine receptor 4)
- CDKL3 (cyclin dependent kinase like 3)
- CDKN1A (cyclin dependent kinase inhibitor 1A)
- CDO1 (cysteine dioxygenase type 1)
- CES3 (carboxylesterase 3)
- CR1 (complement C3b/C4b receptor 1 (Knops blood group))
- CRIM1 (cysteine rich transmembrane BMP regulator 1)
- CRTC1 (CREB regulated transcription coactivator 1)
- CXCL6 (C-X-C motif chemokine ligand 6)
- CYB561 (cytochrome b561)
- DDR1 (discoidin domain receptor tyrosine kinase 1)
- DNPEP (aspartyl aminopeptidase)
- DRAM1 (DNA damage regulated autophagy modulator 1)
- DYRK1A (dual specificity tyrosine phosphorylation regulated kinase 1A)
- EIF5A2 (eukaryotic translation initiation factor 5A2)
- ENTPD7 (ectonucleoside triphosphate diphosphohydrolase 7)
- EPN2 (epsin 2)
- EXPH5 (exophilin 5)
- F12 (coagulation factor XII)
- FBXO22 (F-box protein 22)
- FCAR (Fc alpha receptor)
- FLVCR2 (FLVCR choline and putative heme transporter 2)
- FRMD1 (FERM domain containing 1)
- GGA1 (golgi associated, gamma adaptin ear containing, ARF binding protein 1)
- GOSR2 (golgi SNAP receptor complex member 2)
- GPR161 (G protein-coupled receptor 161)
- GRM7 (glutamate metabotropic receptor 7)
- H2BC9 (H2B clustered histone 9)
- HMOX2 (heme oxygenase 2)
- HOMER3 (homer scaffold protein 3)
- HOXD9 (homeobox D9)
- ICA1 (islet cell autoantigen 1)
- IFT70A (intraflagellar transport 70A)
- INTS3 (integrator complex subunit 3)
- ITGAX (integrin subunit alpha X)
- KHDRBS3 (KH RNA binding domain containing, signal transduction associated 3)
- KHSRP (KH-type splicing regulatory protein)
- KIF13B (kinesin family member 13B)
- KLHL22 (kelch like family member 22)
- KMT2A (lysine methyltransferase 2A)
- LATS1 (large tumor suppressor kinase 1)
- LOC100286895 (cell division cycle 27 homolog pseudogene)
- LSM14B (LSM family member 14B)
- MCOLN1 (mucolipin TRP cation channel 1)
- MCPH1 (microcephalin 1)
- NDE1 (nudE neurodevelopment protein 1)
- NPY5R (neuropeptide Y receptor Y5)
- OTULINL (OTU deubiquitinase with linear linkage specificity like)
- PARD6A (par-6 family cell polarity regulator alpha)
- PARP3 (poly(ADP-ribose) polymerase family member 3)
- PCBP4 (poly(rC) binding protein 4)
- PCGF3 (polycomb group ring finger 3)
- PCSK6 (proprotein convertase subtilisin/kexin type 6)
- PDLIM2 (PDZ and LIM domain 2)
- PHLDA1 (pleckstrin homology like domain family A member 1)
- PIDD1 (p53-induced death domain protein 1)
- PKD1L1-AS1 (PKD1L1 antisense RNA 1)
- PLCH1 (phospholipase C eta 1)
- POU2F2 (POU class 2 homeobox 2)
- PTAFR (platelet activating factor receptor)
- PTGDS (prostaglandin D2 synthase)
- RANBP17 (RAN binding protein 17)
- RGS5 (regulator of G protein signaling 5)
- RHBDD3 (rhomboid domain containing 3)
- RMND5A (required for meiotic nuclear division 5 homolog A)
- RO60 (Ro60, Y RNA binding protein)
- RPL13P5 (ribosomal protein L13 pseudogene 5)
- SAMD4A (sterile alpha motif domain containing 4A)
- SLC23A2 (solute carrier family 23 member 2)
- SLC48A1 (solute carrier family 48 member 1)
- SPOCK3 (SPARC (osteonectin), cwcv and kazal like domains proteoglycan 3)
- TAS2R4 (taste 2 receptor member 4)
- TAS2R9 (taste 2 receptor member 9)
- TCN1 (transcobalamin 1)
- TECPR2 (tectonin beta-propeller repeat containing 2)
- TEX15 (testis expressed 15, meiosis and synapsis associated)
- THAP3 (THAP domain containing 3)
- TNFRSF8 (TNF receptor superfamily member 8)
- TSC22D4 (TSC22 domain family member 4)
- VCAM1 (vascular cell adhesion molecule 1)
- VCL (vinculin)
- VCX2 (variable charge X-linked 2)
- WIPI1 (WD repeat domain, phosphoinositide interacting 1)
- YLPM1 (YLP motif containing 1)

Decreased expression (99):
ACADSB ACP6 ACYP1 AHCTF1 AKTIP ALG12 AMT AOAH ARHGEF3 ATP8B2 BAHD1 BATF3 BIK CA11 CBL CCDC71 CCNT1 CCT6B CD34 CD70 CD82 CDA CDR2L CHAC1 CKB
COLEC10 CRISPLD2 CTNNBIP1 DHRS3 DKK2 DOC2A DYRK3 ERN2 FAM114A1 FAM184A FAM222B FCGRT FOXN2 GBF1 GNL3LP1 GPRIN2 GRIP2 GRPR HAMP HIRA IPO8 ITPKB JUNB KBTBD4 KIAA0753
LILRB4 LMBR1L LRP2 MAGEF1 MAN2B2 METTL16 NCS1 NOCT NT5DC3 OR7E47P PDZD7 PIK3R5 PPP1R3C PRKG2 PRSS12 RCBTB2 RHOBTB1 RPL23AP32 SLC22A14 SLC25A10 SMA4 SNAPC2 SNX16 SPATS2 SPIN1
STUM TET3 TKFC TMEM53 TMUB2 TOR4A TRPV1 TXNL4B USB1 USP27X VCPIP1 VNN2 VPS33A WASF3 ZBTB40 ZC4H2 ZDHHC14 ZHX2 ZNF175 ZNF32 ZNF443 ZNF506 ZNF747 ZNF862

Set: aminoglutethimide-2390
